# GSE151782_3_v_0_aim2_mouse

Organism: Mus musculus (genes given as human orthologs)
Source: Harmonizome dataset RummaGEO Gene Perturbation Signatures
Set type: gene perturbation
Association: gene-gene perturbation associations by differential expression of genes across RNA-seq samples from NCBI GEO
Measurement: gene expression by RNA-seq

wt 24h strain background c57bl6 /variation stimulation anti cd3/cd28 spleen cd4+ cells vs aim2 / 6h strain background c57bl6 /variation stimulation anti cd3/cd28 spleen cd4+ cells ko (RummaGEO, )

Increased expression (1268):
ZNF740 GUCD1 CD101 ATXN7L3B NAXE SLC26A1 ARAP2 ANKH EOMES CPNE1 GPR68 EVI2A PVRIG SLC35B3 CDHR4 CRLF2 NDRG1 NFKBIA MARK3 MLLT10 MBD2 CRTC3 ODC1 AIG1 FBRSL1
TTC38 CD3D RNASET2 PCDHGA4 MKRN1 COQ10B TMEM184B FRAT2 ACSBG1 FAABTP TMUB2 THAP3 KLF7 PPP2R5B KLC4 DMRTA1 ASXL1 MAPKAPK3 HIC1 MEF2A ITGB8 YTHDF3 IL36R KDM3A PRKAR1A
NDUFAF3 WDR91 MAP3K14 SLC35F6 TOB1 ADPRM PIK3R5 C5orf34 ZNF236 TCF15 METTL27 ZBTB24 ACVR2A TRAF1 STAU1 SIDT2 CREBL2 ATP6V1D DDHD1 FIBP METTL23 TMEM50A DUSP10 CD86 RELA
TAFAZZIN MAST3 TCP11L2 ITM2B GPSM3 GOLGA7 IKZF4 PTTG1IP SUN2 HGS PECAM1 SLC12A6 TAF8 PLSCR3 HLF ITGA4 BCAS3 NTNG2 MAP4K3 LY6E DGKA MCOLN2 ORAI3 C6orf62 FER1L5
PPP1R9B LENG9 KLHL26 ADGRD1 NUMBL RHOC SMTN TMEM71 GIGYF1 TXNIP GALC SFXN3 RNF111 INAFM2 WASL LEMD3 GPR132 UTRN SDCBP HTRA1 MCL1 L1CAM KANSL3 SIPA1L2 SMPDL3A
TNFRSF9 FOSL2 CHD2 FCHO2 TBC1D4 NAALADL2 STX4 MADD LTO1 MAPRE3 FGD3 TMF1 SARAF MOB3C USP11 AKAP13 PPP1R15A RNF19B TNFAIP3 CABLES1 PARVA DVL1 IGSF3 NAT14 SERTAD1
MED15 IKBKE RNF40 EBF4 RAB4B ZBTB49 ABCA7 LMAN2L ZDHHC18 DIP2B ZRANB1 DERL1 VGLL4 PPP3CA MXD4 TASOR RNF166 ZFAND6 TANK UBASH3B TTC17 TK2 S100A11 CYP4V2 SGPL1
DDX50 THNSL2 S1PR1 IL27RA MBNL1 P2RY14 C6orf47 LPIN1 N4BP2L1 ZSWIM6 SS18L1 TMEM59 ADRB2 TRIM39 TIPARP SLC35F5 MXD1 BAMBI AMPH TSPAN13 ANKRA2 PIP4P1 MIMS2 IP6K1 PLAAT3
ETV3 MLXIP NAPRT ZFP90 BCKDHA DUSP1 GRIA3 EGR1 NLRC5 SLC35D2 PNPLA7 YIPF2 TSC22D3 PARP4 CREB3L2 MNT CLCF1 INPP4A CXCR6 PARP6 PNRC2 CERT1 S100A13 IST1 RAB11FIP3
ACOX3 CD3E TUG1 TMEM234 PTDSS1 HBP1 NMB ORAI2 DENND5A FAM193B ABHD16A SLC26A6 DNAJB2 ECEL1 PIM1 PEA15 AFF1 BLCAP ZNF688 MIB2 MX1 ZBTB10 NAGA ZDHHC20 TRIP11
MAU2 HACD3 DYRK1B ATP9A BCL11B SMAP1 SIRAL2 ANKRD6 OAS3 SLC15A3 FBXO25 RARA CFLAR ANTXR2 DNAJA4 TMC8 UBE2B SH3BGRL2 RNF25 FNDC3A ABCG1 CRTC2 CCRL2 RNF167 DAZAP2
TRIM26 LAMP2 SYF2 TRIM11 FAAH RASSF1 GRB7 RIGI STK25 TTC39C LTB RUNDC1 GMFG CBX7 DNAI7 TNRC6A RGS1 BAZ2B SOCS3 PPP6R2 TRIB1 SHC1 GPR65 GPR171 TPRA1
LDLRAD4 FBXL20 APBB1 ZCCHC18 FBXL12 BORCS6 RBM48 SLC37A3 SIN3B ZNF394 CHRND CD55 UNC50 PPM1K MRM1 ZNF362 BAIAP3 MTFR1L B4GALT7 WBP2 TAPBP STAT5B PRR13 DSTYK CHFR
CACNA1F FYCO1 GPR108 DNASE1L3 BFAR PSD4 PLEKHB2 UBL3 ZBTB40 ARL4C SLC7A10 RNF31 C1QTNF12 CTSS PTPN22 ZNRF1 ARRDC4 UGCG IL18RAP TMUB1 TMBIM6 PIK3IP1 AFAP1 MXI1 MAGI2
PARP14 ZBTB2 NBR1 SH2D1A TRABD UBXN6 KLHL24 APP DNAAF11 CDK19 HOPX HSPA2 KLF2 VPS28 HDHD5 SKIC2 MAT2B XAF1 PENK KANSL1L PLD2 UCKL1 TP73 DCAF6 CD3G
PARP3 TRH SYAP1 CDKN1B PLEKHA6 FLOT1 LRRC32 DPY19L3 MIER3 ULK1 GRM1 RASGRP2 TMEM140 ICOS IMPACT PHF1 FAM107B PIERCE2 SESN1 ICA1L PRKAB1 CSNK1G2 PSMB10 CAST RMC1
ZNF212 DNASE1L1 DHX58 SBNO2 NARF MAFA SEC62 DUSP5 PLPP6 SAMD9L EIF4E3 TRPM6 TAPT1 TXK FBXO4 CAMK2N1 SESN3 BRIP1 RAB20 FRMD4B LGALS3BP OSGIN1 IRF2 HINT2 AOPEP
TMEM127 BHLHE41 IER5 WHAMM MOV10 EPN1 ADAM19 KIAA0040 RNF212 CERS4 RUNX2 ZEB1 CNTNAP5 CLCN4 FLOT2 WBP1 RFESD LPXN NOXA1 WNT2 SLC37A2 FUT1 PCED1B CIRBP EMC9
EEIG1 TMEM50B NR1D2 JAKMIP1 USE1 RICTOR E4F1 MVP CRBN IL1RN ENO2 RRAD GNA12 CHD6 VMP1 SNRK MSRB3 WDR45 BROX ZBTB22 NDFIP2 XBP1 RGCC SAMD11 ELL
RASGRP3 BNIP3L ZNF654 YPEL5 TPRG1L CD1D NR3C1 HP1BP3 PIGC ZFPL1 JAK2 ZFP36 RBMS1 COL9A3 REXO2 ZBTB4 SQSTM1 CLK4 TRIM46 NEIL1 RNF145 ZNF777 GPCPD1 SIRT7 ZFP36L2
GOLGB1 ZSWIM4 RABAC1 CALCOCO1 TET2 FBN2 ESYT2 MDP1 GPR35 H2AC25 CD2 FCHSD1 S1PR4 MBTD1 NEURL3 SRSF5 QPCT SLC5A3 TENT5A CDS1 TAP2 RNF19A RORA DEDD2 QPRT
CPLX3 P2RX7 VPS13D NEK9 HSPA4L VAMP4 CBARP MYCBP2 PPP1R16B UBE2H ZBTB46 ANKRD12 SMPDL3B ANKRD37 BET1L AP5Z1 PIGV ZSCAN29 WDFY2 NADSYN1 ZNF12 SPSB1 TEPSIN GPAT3 ZNF317
ZFAND3 ZDHHC17 ERN1 KDM4B APOA1 ARHGEF10 TUT7 ABRAXAS2 CREM TMEM106A GMNN CCSER2 MYB SF3B1 VOPP1 ESPN RINL RBAK FAM114A2 MAPK11 MAP3K5 CCDC186 NFRKB HRH2 GALT
CALCA RNF11 CCDC28A EVI2B RUNDC3A CHD3 ARL4A DOK4 TRIP4 SMAD5 MCRIP1 SNX33 AEBP2 RESF1 CYBC1 GLIPR1 WDR37 GBA1 NBDY SELENOW INSRR SLC25A27 YPEL3 VPS37A NPY
TZMP1 WBP1L KRIT1 C11orf68 TAX1BP1 TMEM87B ARHGAP27 IL21 RNF135 PMEL CD38 HELZ2 LEMD2 ST8SIA4 CSRNP1 DACT2 ZFYVE27 MIEF2 TNFRSF1B RHOB P4HA1 PGAP6 FHIP2A ADAMTS1 TNFSF8
RELCH ISY1 SKIL GPBP1L1 IGIP HPS3 PER1 DLGAP4 FBRS PLAGL1 SH2B3 SNX17 GPR107 RNF149 NDFIP1 TSPO RLF SLC26A11 JUN KLRK1 DDIT4 DENND4A ARHGAP39 RHOH TGIF1
ICAM1 SMIM14 PHF20L1 PBXIP1 SERTAD3 SOCS5 TINCR C1orf198 PEAR1 DOK7 GADD45B ADAMTS6 CRY1 FBXO32 ZC3H12A CCNDBP1 SPECC1L PPP1R37 SPNS1 PELI1 FPGT LRRC8D MON1A PLCB3 NXF1
IL17RA ABI1 PLEKHO1 OGA IRF2BP2 RABGEF1 CREBBP PARP8 CPE TMEM64 ITPKC CTSO PNMA8B DOP1B CPED1 ADRA1D MAP1LC3A DMTF1 KRAS TBK1 TSPYL1 GGA3 FOXP3 SMAD7 ZNF513
GNAZ TMEM134 GABPB1 PRDM11 DAP MROH1 PMEPA1 EPM2AIP1 PTTG1 RNF215 MAP1LC3B SEC14L1 XKRX TMEM81 DENND10 ATP6AP1 TRAPPC14 GIMAP8 NMRK1 BCL3 CNGA1 CAPN1 TBC1D8B RELB OOSP1
GRINA LEPROTL1 SH2B1 LIME1 ABTB1 OTUD1 RNF181 KMT5B DNAJB9 PIGP PTPN12 RALGPS1 PLCB2 LAPTM4A NR4A2 GINM1 CPEB2 NR1H2 UHRF2 FOXJ2 MAP3K1 HCST AP3D1 AP1S2 ISG15
CREBRF FAS NECAP1 ZNF655 YTHDC1 UBN1 PFDN5 PON2 PICALM PLD3 CYFIP1 PRR5 ZSCAN26 OSBPL7 ATOSB IFITM10 ZNF276 RIC8A OSBPL5 STAT3 PIK3R1 CCDC9 CRY2 NOD1 DGAT1
MARCHF3 KDM7A TMEM259 FYB1 ZC3H7A ZBTB42 PSEN2 RNF128 VPS11 TBC1D17 SPPL2A SRC IFNAR2 CDC50B CIRSR TSPAN14 ZFHX2 PCIF1 BIRC2 ZBTB20 SLC25A51 TMEM179B NTRK3 OR52D1 DAPP1
DTX4 NWD2 ZMAT1 BBS2 ZNF384 SLCO6A1 ZFP36L1 ERLEC1 MYLIP LATS2 RFX5 DUSP8 PINK1 DHRS3 TBC1D30 CAMK1G ERBIN IGFLR1 AMFR RBM5 PFN2 SYVN1 TTC5 SLC25A36 PGAP3
SULT4A1 SHLD1 MMP13 C6 CDC42SE1 JUNB FEZ2 LRP10 MARCHF7 RNF103 LRIG1 CCNI GDI1 ETFBKMT STX5 ARL6IP5 EPS15L1 PPP1R3F TMEM123 LIMS1 TDRD7 HERPUD1 MAML1 SDCBP2 IL7R
CEP97 CCNL1 PAN3 STK17B IFT80 LMBR1L KLF6 MARK1 ILDR1 PARP10 TGFA CHPF2 LONRF1 TLR1 PEX16 HSD11B1 CD9 METRNL TPBG IFNGR2 ORAI1 CYSLTR2 CDK11B CYP11A1 ENPP2
DDX17 SLC66A2 TMEM80 ZNF260 INSL6 EPSTI1 C12orf57 STAT4 FLAD1 INPP5K GMEB2 MAF1 KDM6B RNASEK METTL17 PMAIP1 RBM39 NIPAL3 P2RX4 MEF2D KANSL1 R3HCC1L NMI APBB3 STK38
SBK1 PRR14 TRIB2 BRD1 ZFYVE1 EZH1 KDSR RAB3B EME2 TMEM9B CHMP1B USP35 GIMAP4 CHIC2 ZDHHC23 TSLIG3C RDH14 EPC1 ARHGAP12 SEC31B SCP2 NEMP2 HERC6 PPM1J STXBP3
ST6GAL1 TWIST2 TECPR1 VPS54 PCMTD1 EVA1B FYN BHLHE40 TEC COL4A2 SLC45A4 SLC41A1 STARD3 VAMP2 RAB39B PEX5 STRIP1 SNCG OTUD5 KIAA1958 RAB2B FHOD3 TOR1B STAT2 INPP5F
RASA1 ZCCHC7 TNFRSF25 CHKB TACC1 OVOL2 BCL2L11 B2M EGFL8 ZNF703 WIPF3 IL18R1 AKAP8L GCLC FBXO11 DUSP14 ATP6V0B FHIP1A ZFP28 ITPK1 ARAP1 DENND6B GRIPAP1 ZER1 ATG12
CABLES2 CD274 XCR1 ELF2 SRXN1 KCTD2 GUCY1A1 OSM TOX2 RAB11B LTAP1 CYTIP NUDT18 AQP3 ARID4B IL10RB ALKBH4 RSBN1L GSKIP ELK4 MARCHF2 NAPG KDM5B APLP2 NUDT16L1
SDF2 CTDSP2 FAM3B MDM4 NRBP1 ANXA2 HS6ST3 PRKAB2 GNPTG IRS2 DCAF11 FOXO4 DYNLT3 AREG YIPF3 SERINC5 HIVEP2 BAZ2A LGALS8 RBL2 GPATCH2L ZNF182 GPR160 PTEN FASLG
AP3M2 COQ8A ZSWIM8 CHST7 IZUMO4 BCL6 CPSF7 VPS37B TP53INP1 YJU2B NR4A1 SRD5A3 B3GALT1 RETREG1 FBXL3 BRF1 RASGEF1A TAB2 CDC42SE2 FOS USF1 PCMTD2 RHBDD2 ARHGAP25 KIAA2013
SIAH1 NT5E CYSLTR1 ATP2B4 TMEM120A PARP9 HECA CCR3 RASA3 IPCEF1 IDNK XKR6 USF2 ACRBP RAB26 NR4A3 CTXN1 DENND4B PXN MPPE1 ZDHHC2 ERCC2 OGT FOSB CD53
RAB19 ATP2C2 PDE4B RNF169 ANKS3 NTN1 SNAPIN TMEM167B CCNG2 TTN ATP9B MCTP1 APLP1 CD27 APOBEC2 IP6K2 RAMP3 SPPL3 EVX1 DNAAF8 ADAR NDST2 LPAR6 GABARAP MGRN1
CYP2S1 HLA-DOB PALM2AKAP2 LETM2 SLC9A8 RFXANK RHOF ZMYND11 SLC6A8 FTH1 TEF ARID5B CXCR3 PI4K2A TSTD1 TCN2 CCDC88B NMNAT2 ZNF263 TMEM185B VRK3 SLC25A45 ZNF516 FAM120B CD83
ATG2A TBC1D9B WDR81 GSDMD SHISA5 ZNF606 CCR2 IFNAR1 C3orf70 MAPKBP1 TRAFD1 CCL5 TFE3 FOXJ1 UBAP1 ZNF316 LAX1 JARID2 UBA7 SHARPIN CLDN10 ARIH2 IL10RA ALPK1 SMAP2
CYB561D1 PLEKHA2 SLK CCM2 IFNGR1 OSTF1 ZC3H11A FRAT1 ZFYVE28 SLC46A3 ARRDC3 IL1R2 INPP1 METTL21A FOXA1 MID2 VMAC TLE3 MYO1D ALOX12 SGK1 NFKBIZ SRGN CLK1 DPM1
AFTPH IRF9 MEIS3 CLCN7 ITPKB CD84 B3GNT5 TBC1D10A BTG2 SIK3 ING4 RUNX1 TRMT1L IFI27L2 DCTN4 SPRY1 PARP12 GPRASP1 CHN1 SBF1 SP100 TBC1D22B TMEM63B SSPN IRF7
PLEKHA1 UBR2 RAB12 PRICKLE3 BMPR2 TNF TRAF3IP3 RNF122 MOCOS LY6D MANBAL FRMD8 RGS2 LMBRD1 DNAAF9 RAB40C CCDC8 C19orf12 ARL8A SPINDOC SERINC1 PACSIN1 MYPOP WLS GTPBP6
IRF1 IRAK4 ACBD5 MINK1 TSPYL2 CXCR4 PSENEN ADORA2A SPTLC2 MYL12B VSIR CRYBG1 WDR97 TMEM65 C6orf120 OR2H2 TNFRSF12A KLC2 GCH1 ASB13 BTG1 IL11 CDK2AP2 DBNDD2 TLR6
RHOG RETREG3 CC2D1A PNRC1 CDC50A DDB2 SH3GL3 CASTOR1 SAMHD1 SUCO BSDC1 GABARAPL2 SECISBP2L DCAF5 ITGAV RAP1GAP PCF11 GRAMD2B

Study: GSE151782
Link: https://rummageo.com/term-search?q=GSE151782
